Organism: Homo sapiens
Source: Harmonizome dataset Carcinogenome Chemical Perturbation Carcinogenicity Signatures
Set type: small molecule perturbation
Association: gene-small molecule perturbation associations by differential expression of gene following small molecule perturbation
Measurement: gene expression by L1000 assay

Increased expression (24):
- CXCL2 (C-X-C motif chemokine ligand 2)
- HERC6 (HECT and RLD domain containing E3 ubiquitin protein ligase family member 6)
- GPER1 (G protein-coupled estrogen receptor 1)
- DIPK1A (divergent protein kinase domain 1A)
- LPAR2 (lysophosphatidic acid receptor 2)
- NOTCH1 (notch receptor 1)
- EPN2 (epsin 2)
- PRKCH (protein kinase C eta)
- NUDT9 (nudix hydrolase 9)
- PLSCR3 (phospholipid scramblase 3)
- RRS1 (regulator of ribosome synthesis 1)
- VGLL4 (vestigial like family member 4)
- SNAP25 (synaptosome associated protein 25)
- MCUR1 (mitochondrial calcium uniporter regulator 1)
- MYLK (myosin light chain kinase)
- TREM1 (triggering receptor expressed on myeloid cells 1)
- CRYGD (crystallin gamma D)
- MPPED1 (metallophosphoesterase domain containing 1)
- ZNF276 (zinc finger protein 276)
- HUNK (hormonally up-regulated Neu-associated kinase)
- SFTPB (surfactant protein B)
- MYOG (myogenin)
- BPNT2 (3'(2'), 5'-bisphosphate nucleotidase 2)
- UFM1 (ubiquitin fold modifier 1)

Decreased expression (20):
HSD17B11, VDAC1, ST6GALNAC2, VAT1, PRPF4, UGDH, TLR4, OXA1L, MAP4K4, GNAS, GTF2H4, HERPUD1, LRPAP1, NR2F6, ANKRD36C, DHX8, SLC7A5, PKIG, SUPV3L1, CDC25B

Gene set: CRCGN014_HEPG2_3H:L09
a-1,2,3,4,5,6-hexachlorocyclohexane 40.4 um perturbation at 3 h in HEPG2 (Carcinogenome)
